Organism: Homo sapiens
Source: Enrichr library LINCS L1000 Chem Pert
Set type: genes differentially expressed after treatment with a drug or compound
Resource: https://clue.io/

Up-regulated or higher (67):
ABCA5 ABCA6 ABI2 AKAP13 ALDH7A1 ALOX5AP ANKRA2 AP1S1 APOE ASIC2 ATF1 ATP2C1 ATXN10 ATXN2L BABAM2 BAHCC1 BEX4 C10orf95 C14orf93 CA14 CACNA1A CALM1 CAMK2B CARMIL1 CASKIN2
CCL18 CCL5 CFLAR CLDN7 COLGALT2 COPZ2 COQ8A CORO1A CREBL2 CRYGB DBH DICER1 DTX2 EDA EHMT1 FDFT1 GINS3 GP2 GPR85 GYS1 HDGFL3 HGD HLA-DRA HNRNPH3 IGHM
IL22RA1 ITCH ITGB3BP MARS1 MLEC MLLT11 NPRL3 PPIL2 QTMAN RAC2 RBM48 SHC1 SLC27A3 TBC1D1 TELO2 TM4SF1 UGDH

Down-regulated or lower (32):
- ABL1 (ABL proto-oncogene 1, non-receptor tyrosine kinase)
- ANKRD10 (ankyrin repeat domain 10)
- ARPC4 (actin related protein 2/3 complex subunit 4)
- ATP2B2 (ATPase plasma membrane Ca2+ transporting 2)
- CAPNS1 (calpain small subunit 1)
- CAPRIN1 (cell cycle associated protein 1)
- CASQ2 (calsequestrin 2)
- CFAP45 (cilia and flagella associated protein 45)
- COL4A1 (collagen type IV alpha 1 chain)
- CPS1-IT1 (CPS1 intronic transcript 1)
- DAXX (death domain associated protein)
- DIAPH1 (diaphanous related formin 1)
- DTNB (dystrobrevin beta)
- FHL2 (four and a half LIM domains 2)
- GMFB (glia maturation factor beta)
- GNAI2 (G protein subunit alpha i2)
- HSPA13 (heat shock protein family A (Hsp70) member 13)
- IMPG1 (interphotoreceptor matrix proteoglycan 1)
- ITCH (itchy E3 ubiquitin protein ligase)
- LAX1 (lymphocyte transmembrane adaptor 1)
- MPP3 (MAGUK p55 scaffold protein 3)
- MROH9 (maestro heat like repeat family member 9)
- MVB12B (multivesicular body subunit 12B)
- NR2E3 (nuclear receptor subfamily 2 group E member 3)
- OGT (O-linked N-acetylglucosamine (GlcNAc) transferase)
- OXA1L (OXA1L mitochondrial inner membrane insertase)
- PPP2R5D (protein phosphatase 2 regulatory subunit B'delta)
- PTPRK (protein tyrosine phosphatase receptor type K)
- PVR (PVR cell adhesion molecule)
- RRP1B (ribosomal RNA processing 1B)
- TIMM9 (translocase of inner mitochondrial membrane 9)
- URI1 (URI1 prefoldin like chaperone)

Gene set: CPC019 A375 6H-BRD-K37043259-10.0
